Nuclear Lamins Genome Organization GSE62684 1
Mus musculus, Enrichr library RNAseq Automatic GEO Signatures Mouse

Study: GSE62684
Set type: genes differentially expressed between conditions of a GEO RNA-seq study

Up-regulated or higher (249):
1700019A02Rik, AC139131.1, Adamts6, Aff4, AI314180, Akap12, Amdhd1, Amy1, Anln, Apoa2, Armcx4, Asrgl1, Atf6, Atp10d, Atp13a3, Atp6v0c-ps2, Atp6v1a, AW549877, BC067074, Bnc2, Braf, Calca, Ccdc141, Cdk6, Cds2,
Cfap53, Chgb, Clk1, Cntln, Cpe, Cracd, Crebrf, Crebzf, Crisp1, Cyct, Def8, Dgkh, Diaph2, Dip2b, Dipk2a, Dnajc3, Dock7, Dok2, Duxbl1, Dynlt1b, Eea1, Eif5al3-ps, Elovl7, Epas1, Epm2aip1,
Eps8, Erbin, Erdr1x, Ermard, Ermp1, Etl4, Exo1, F2rl1, Fgf4, Fkbp5, Frrs1, Fstl1, Fzd3, Galnt11, Ggct, Gm10132, Gm10240, Gm10259, Gm10335, Gm10476, Gm10709, Gm11868, Gm11942, Gm12099, Gm13370,
Gm13410, Gm13456, Gm13841, Gm14165, Gm14288, Gm14633, Gm15459, Gm15725, Gm15784, GM20425, Gm20796, Gm21769, Gm26566, Gm27021, Gm3508, Gm37988, Gm38393, GM43796, Gm5575, Gm5869, Gm5884, Gm6733, Gm6750, Gm6916, Gm7367,
Gm8199, Gm8203, Gm8210, Gm8730, Gm9625, Gm9800, Gpcpd1, Gpi-ps, Gpx8, Hal, Hck, Hcn1, Hdgfl3, Hebp1, Hmga1b, Hnrnph3, Hrk, Hycc1, Iah1, Ifitm3, Insyn2b, Itga9, Itgb5, Itm2b, Itsn2,
Ivns1abp, Jmy, Kbtbd11, Kcnma1, Khsrp, Kif1b, Klf4, Klhdc4, Klhl9, Kpna2-ps, Lamc2, Lpgat1, Lrch3, Lrrc58, Mast4, Meiob, Meioc, Mga, Mid1, Pfn2, Mtrex, Mx1, Mycbp2, Myo5a, Myo6,
Naip5, Neb, Niban1, Nipbl, Nkx6-3, Nlrp4f, Nod1, Nptx2, Nr0b1, Nupr1, Nxpe4, P2rx7, Paip1, Pakap, Pard3, Pcmtd2, Pcna-ps2, Pcyt1b, Pgm2l1, Pgrmc1, Phf6, Phkb, Pitpnc1, Piwil2, Pof1b,
Pou2f1, Ppfia4, Ppp1r12a, Ppp1r9a, Pkd2, Prkd3, Prr13, Prrc2b, Ptgr3, Ptprk, Rapgef4, Rasal2, Rbfa, Rc3h1, Rgcc, Rnf157, Rnf26rt, Rnps1-ps, Rpl34-ps1, Rplp0-ps1, Rps15a-ps7, Rps2-ps10, Rps27a-ps2, Rps3a2, Rps3a3,
Sall3, Sbf2, Scrn1, Sec16a, Shisa2, Six4, Slc25a36, Slc6a1, Slc6a15, Snrpf, Socs3, Sos2, Sox7, Spaar, Spopl, Spta1, Tagap, Tamalin, Taok1, Tdg, Tdgf1-ps1, Tenm4, Tex14, Tgds, Tmed8,
Tmeff1, Tmem230, Tmem33, Trim43c, Trim44, Triml1, Triml2, Tsc22d1, Ttk, Ttc7, Tulp4, Ubn2, Ubr2, Uggt2, Xk, Zfp292, Zfp42, Zfp429, Zfp433, Zfp729a, Zfp799, Zfp874a, Zfp945, Zfr

Down-regulated or lower (250):
1110038F14Rik, 1700010I14Rik, Aass, Abcb11, Abhd17c, AC123873.1, AC182748.3, AF067061, Afm, Ahcy, AI593442, Alyreffm13, Alyreffm14, Alyreffm15, Alyreffm16, Alyreffm17, Amotl1, Anxa1, Aoah, Ap1s3, Ap3b2, Aprt, Aqp9, Arcn1, Babam1,
BC147527, Cald1, Caps2, Cbl, Ccdc117, Cdc42ep5, CN725425, Cnn2, Col6a5, Colec12, Cox7a2, Coxfa4l3, Cphx1, Cpsf4l, Crocc2, Cysltr2, D630023F18Rik, Dcdc2c, Dtd2, Duxbl1, Eddm13, Egln3, Eid2, Eif1ad13, Eif1ad15,
Eif1ad6, Eif1ad7, Eif1ad8, Eif2b5, Eif2s2, Eif2s3y, Eif3j1, Eya4, Fgfr2, Fhl1, Flot1, Fndc1, Galk1, Galnt6, Gc, Glrx, Gm10073, Gm10323, GM10800, GM11237, Gm12183, Gm13722, Gm15574, Gm21037, GM21293,
GM21897, Gm26920, Gm28042, Gm28438, GM29106, Gm42927, Gm45105, Gm4782, Gm4924, Gm5709, Gm6161, Gm6969, Gm7104, Gm7765, Gm8038, Gm9726, Gm9892, Grin1, Gstm3, Gstp2, Guca1b, H2-T24, H2-T5, H2-T7, H2bc8,
H4c9, Habp4, Hat1, Hmg20b, Hmga1, Hrnr, Icam5, Ift46, Igsf23, Inafm1, Ist1, Itga3, Itpr2, Klhl13, Kras, L3hypdh, Lgals1, Lix1, Lmnb1, Lmnb2, Lonrf1, Lrrc78, Ly6a, Mageb16, Magec2,
Manba, Mcam, Mcm8, Mep1b, Mobp, Mplkipl1, Mpzl2, Mrc1, Mri1, Ms4a10, Msln, Mta3, Myo1c, Nabp1, Nanos1, Ndor1, Ndufa12-ps, Nherf2, Nme6, Nnmt, Nr1h2, Nr2c2ap, Nt5e, Nuggc, Nxn,
Nxt2, Oas1a, Oas1f, Obox4-ps27, Or51ab3, Otog, Parm1, Parp10, Pdlim4, Pid1, Pign, Pkp4, Plac9, Plcd1, Plekhg5, Plet1, Pnma5, Pramel19, Pramel31, Pramel52-ps, Pramel56, Rab18, Radil, Rcsd1, Rgs5,
Rnf7, RP23-108H19.3, Rpe, Rpl29, Rpl34, Rplp0, Rps3a1, S100a11, S100a6, Sccpdh, Serinc5, Serpinb9b, Sfmbt2, Slc15a2, Slc25a1, Slc25a4, Slc2a1, Slc30a2, Slc35f5, Slc38a6, Slc39a4, Sms-ps, Sned1, Sox13, Sox15,
Sp110, Sptbn2, St8sia5, Stac2, Stard8, Syde2, Tagap1, Tapbp, Tcea3, Tcstv2b, Tcstv3, Tdg-ps, Tdg-ps2, Tdpoz8, Terf1, Tex15, Tex264, Tiam2, Tigd2, Tmc5, Tmem72, Tmem92, Tmprss11f, Tmprss5, Tnfrsf22,
Tpm4, Tspan2, Tubb6, Ubd, Urgcp, Usp17lc, Vangl1, Vat1l, Vcp-rs, Wnt7b, Xbp1, Zan, Zbtb7b, Zfp1009, Zfp213, Zfp560, Zfp706, Zfp809, Zfp944, Zfp998, Zscan4a, Zscan4b, Zscan4c, Zscan4d, Zscan4f
